Organism: Homo sapiens
Source: Enrichr library LINCS L1000 Chem Pert
Set type: genes differentially expressed after treatment with a drug or compound
Resource: https://clue.io/

Up-regulated or higher (31):
AASS, ACO2, ARAP2, ARHGAP35, ATRAID, CAMSAP1, CCKAR, CCNC, CD320, CD8A, CHD3, CHML, CNPPD1, COPZ1, CRBN, CREB1, DSP, DTNA, ECPAS, EHD3, ELK4, EPS15, ETHE1, FERMT2, GABRR2,
HAVCR1, KANSL1L, KIAA0319L, LIMCH1, UTP25, WASHC3

Down-regulated or lower (30):
AFF1, ANXA7, API5, ARHGAP33, BMP15, CACNA1I, CD4, CSGALNACT2, DDX31, DHRS2, DR1, ENTREP3, GINS2, GRIK1, HUS1, IL1R1, NRIP3, OR10J1, PCLAF, POLR1HASP, PRAMEF11, SMC3, STAMBP, TCF12, TM9SF1,
ZNF839, ZNF84, ZNRF4, ZP2, ZPBP

Gene set: CPC008 A375 6H-ncgc00188488-01-10.0
